Organism: Homo sapiens
Source: Enrichr library LINCS L1000 Chem Pert
Set type: genes differentially expressed after treatment with a drug or compound
Resource: https://clue.io/

Up-regulated or higher (26):
- ADH5 (alcohol dehydrogenase 5 (class III), chi polypeptide)
- AMDHD2 (amidohydrolase domain containing 2)
- ANGPT2 (angiopoietin 2)
- ASRGL1 (asparaginase and isoaspartyl peptidase 1)
- CD47 (CD47 molecule)
- FBXO9 (F-box protein 9)
- GRIK1 (glutamate ionotropic receptor kainate type subunit 1)
- HK1 (hexokinase 1)
- ID3 (inhibitor of DNA binding 3)
- IRS4 (insulin receptor substrate 4)
- ITSN2 (intersectin 2)
- KAZN (kazrin, periplakin interacting protein)
- KIAA0509
- LIMK2 (LIM domain kinase 2)
- MAGI1 (membrane associated guanylate kinase, WW and PDZ domain containing 1)
- MISP (mitotic spindle positioning)
- MLEC (malectin)
- OGFRL1 (opioid growth factor receptor like 1)
- PPFIBP2 (PPFIB scaffold protein 2)
- PPIA (peptidylprolyl isomerase A)
- PROM1 (prominin 1)
- SEC23A (SEC23 homolog A, COPII component)
- SERPINE1 (serpin family E member 1)
- TBC1D1 (TBC1 domain family member 1)
- TDRD3 (tudor domain containing 3)
- UBR7 (ubiquitin protein ligase E3 component n-recognin 7)

Down-regulated or lower (21):
- ERAP1 (endoplasmic reticulum aminopeptidase 1)
- CACNB1 (calcium voltage-gated channel auxiliary subunit beta 1)
- CALML4 (calmodulin like 4)
- BMP3 (bone morphogenetic protein 3)
- FBXO24 (F-box protein 24)
- BRCA2 (BRCA2 DNA repair associated)
- NIBAN1 (niban apoptosis regulator 1)
- RALGDS (ral guanine nucleotide dissociation stimulator)
- APOC4 (apolipoprotein C4)
- C6orf62 (chromosome 6 open reading frame 62)
- BMP7 (bone morphogenetic protein 7)
- APC2 (APC regulator of Wnt signaling pathway 2)
- CIB2 (calcium and integrin binding family member 2)
- ZSCAN18 (zinc finger and SCAN domain containing 18)
- IGFBP2 (insulin like growth factor binding protein 2)
- ABCA5 (ATP binding cassette subfamily A member 5)
- CDV3 (CDV3 homolog)
- ASGR2 (asialoglycoprotein receptor 2)
- IGFBP1 (insulin like growth factor binding protein 1)
- CR2 (complement C3d receptor 2)
- ZSCAN2 (zinc finger and SCAN domain containing 2)

Set: CPD003 MCF7 24H-reserpine-10.0
